# CRCGN015_MCF10A.TP53.M_24H:D04

Organism: Homo sapiens
Source: Harmonizome dataset Carcinogenome Chemical Perturbation Carcinogenicity Signatures
Set type: small molecule perturbation
Association: gene-small molecule perturbation associations by differential expression of gene following small molecule perturbation
Measurement: gene expression by L1000 assay

fm550 perturbation at 24 h in MCF10A.TP53.M (Carcinogenome)

Increased expression (31):
- RPL39L (ribosomal protein L39 like)
- ADO (2-aminoethanethiol dioxygenase)
- CXCL2 (C-X-C motif chemokine ligand 2)
- RELB (RELB proto-oncogene, NF-kB subunit)
- SNAP25 (synaptosome associated protein 25)
- MAMLD1 (mastermind like domain containing 1)
- NISCH (nischarin)
- CDCA4 (cell division cycle associated 4)
- DYRK3 (dual specificity tyrosine phosphorylation regulated kinase 3)
- CGRRF1 (cell growth regulator with ring finger domain 1)
- TIMM22 (translocase of inner mitochondrial membrane 22)
- POLE2 (DNA polymerase epsilon 2, accessory subunit)
- SNX11 (sorting nexin 11)
- VGLL4 (vestigial like family member 4)
- KDM5A (lysine demethylase 5A)
- NRBF2 (nuclear receptor binding factor 2)
- SLC35A3 (solute carrier family 35 member A3)
- MAST2 (microtubule associated serine/threonine kinase 2)
- SLC37A4 (solute carrier family 37 member 4)
- CENPE (centromere protein E)
- HOXD11 (homeobox D11)
- CEBPD (CCAAT enhancer binding protein delta)
- S100A4 (S100 calcium binding protein A4)
- SPA17 (sperm autoantigenic protein 17)
- DNAAF2 (dynein axonemal assembly factor 2)
- RXYLT1 (ribitol xylosyltransferase 1)
- ASTE1 (asteroid structure-specific endonuclease 1)
- SLC36A1 (solute carrier family 36 member 1)
- CHGB (chromogranin B)
- PUS7L (pseudouridine synthase 7 like)
- ISOC2 (isochorismatase domain containing 2)

Decreased expression (28):
- NRIP1 (nuclear receptor interacting protein 1)
- BAG3 (BAG cochaperone 3)
- HOXA5 (homeobox A5)
- DNAJA3 (DnaJ heat shock protein family (Hsp40) member A3)
- GRN (granulin precursor)
- NPDC1 (neural proliferation, differentiation and control 1)
- MRPS2 (mitochondrial ribosomal protein S2)
- LSM5 (LSM5 homolog, U6 small nuclear RNA and mRNA degradation associated)
- SORBS3 (sorbin and SH3 domain containing 3)
- PPP1R26 (protein phosphatase 1 regulatory subunit 26)
- SLC35F2 (solute carrier family 35 member F2)
- TUBB6 (tubulin beta 6 class V)
- TES (testin LIM domain protein)
- TCEA2 (transcription elongation factor A2)
- TOR1A (torsin family 1 member A)
- AMOTL2 (angiomotin like 2)
- DNAJC15 (DnaJ heat shock protein family (Hsp40) member C15)
- MSMO1 (methylsterol monooxygenase 1)
- ZNF318 (zinc finger protein 318)
- MAP2K1 (mitogen-activated protein kinase kinase 1)
- RRM2 (ribonucleotide reductase regulatory subunit M2)
- CHMP5 (charged multivesicular body protein 5)
- NOTCH4 (notch receptor 4)
- PALM2AKAP2 (PALM2 and AKAP2 fusion)
- PALM (paralemmin)
- SLAMF7 (SLAM family member 7)
- COQ4 (coenzyme Q4)
- RNF208 (ring finger protein 208)
